CPC008 PC3 6H-at-csc-18 brd-k01121114-10.0
Homo sapiens, Enrichr library LINCS L1000 Chem Pert

Set type: genes differentially expressed after treatment with a drug or compound
Resource: https://clue.io/

Up-regulated or higher (35):
- GRID2 (glutamate ionotropic receptor delta type subunit 2)
- CBLL1 (Cbl proto-oncogene like 1)
- CD84 (CD84 molecule)
- CD244 (CD244 molecule)
- PHKB (phosphorylase kinase regulatory subunit beta)
- RBM15B (RNA binding motif protein 15B)
- CROCC (ciliary rootlet coiled-coil, rootletin)
- TMCO1 (transmembrane and coiled-coil domains 1)
- SLC27A3 (solute carrier family 27 member 3)
- EPOR (erythropoietin receptor)
- ASRGL1 (asparaginase and isoaspartyl peptidase 1)
- CDHR1 (cadherin related family member 1)
- NOS3 (nitric oxide synthase 3)
- CEP76 (centrosomal protein 76)
- ERLIN1 (ER lipid raft associated 1)
- COL8A2 (collagen type VIII alpha 2 chain)
- UBQLN2 (ubiquilin 2)
- ADH5 (alcohol dehydrogenase 5 (class III), chi polypeptide)
- UBE2C (ubiquitin conjugating enzyme E2 C)
- MAIP1 (matrix AAA peptidase interacting protein 1)
- DCAF10 (DDB1 and CUL4 associated factor 10)
- CDH3 (cadherin 3)
- LRPAP1 (LDL receptor related protein associated protein 1)
- XPNPEP1 (X-prolyl aminopeptidase 1)
- SMNDC1 (survival motor neuron domain containing 1)
- TRIM13 (tripartite motif containing 13)
- KCND3 (potassium voltage-gated channel subfamily D member 3)
- JUN (Jun proto-oncogene, AP-1 transcription factor subunit)
- ARID5A (AT-rich interaction domain 5A)
- DYNC2LI1 (dynein cytoplasmic 2 light intermediate chain 1)
- C5 (complement C5)
- SNCA (synuclein alpha)
- NOP14-AS1 (NOP14 antisense RNA 1)
- DNAH9 (dynein axonemal heavy chain 9)
- DDX31 (DEAD-box helicase 31)

Down-regulated or lower (9):
COL18A1, DERA, DNAH3, DTNA, EPB41L1, HAVCR1, ITGA2, MARS1, PPP6R1
